Erythromycin_NCI-H2347
Homo sapiens, Harmonizome dataset Tahoe Therapeutics Tahoe 100M Perturbation Atlas

Erythromycin perturbation in NCI-H2347 cell line (Tahoe Therapeutics)

Set type: drug perturbation
Association: gene-drug perturbation associations by differential expression of gene following drug perturbation
Measurement: gene expression by RNA-seq

Increased expression (100):
BHLHE40, FTH1, RPS6, ASPH, PABPC1, HSP90AB1, NPM1, NUCKS1, RACK1, RPS2, RPS8, DCBLD2, EEF1G, GAPDH, TUBA1B, RPL4, HSPA8, GPX4, HMGB2, EEF1A1, CALM2, RPS3, NAP1L1, HSP90AA1, TOP2A,
RNF145, ELF3, HNRNPA1, YBX1, AREG, FTL, PTMA, TFG, SET, PGAM4, NUP58, RPL17-C18orf32, FLNA, UBE2C, MAL2, TPM3, RPL12, DSTN, RPS12, EIF4H, TNIP1, RPL37A, HDGF, TMA7, NAMPT,
MSMO1, HMGN2, SEMA7A, RPL32, RPS17, CAPN2, RPL26, RPL18, RPL8, PLAU, GADD45B, PABPN1, HNRNPDL, YBX3, QKI, ZFP36L1, WDR43, RPL21, PAPOLA, RPS27, TAF1D, PA2G4, RPS19, RPL10A, LUC7L3,
PHLDA2, PPP1R15A, H1-4, EIF4G1, RANBP1, GARS1, ATP5F1E, RPL13A, NFKBIA, PCBP2, BCLAF1, MIS18BP1, G0S2, MPRIP, LRRFIP2, RPS14, RPS16, TPI1, RPL28, RPS7, ALCAM, FXR1, CTNNB1, HDAC3, RTN4

Decreased expression (100):
- NDRG1 (N-myc downstream regulated 1)
- FN1 (fibronectin 1)
- ITGA2 (integrin subunit alpha 2)
- LPP (LIM domain containing preferred translocation partner in lipoma)
- ACTG1 (actin gamma 1)
- SAMD4A (sterile alpha motif domain containing 4A)
- EXT1 (exostosin glycosyltransferase 1)
- HSP90B1 (heat shock protein 90 beta family member 1)
- ERO1A (endoplasmic reticulum oxidoreductase 1 alpha)
- LIMCH1 (LIM and calponin homology domains 1)
- POTEF (POTE ankyrin domain family member F)
- IGFBP3 (insulin like growth factor binding protein 3)
- EFNA5 (ephrin A5)
- GRB10 (growth factor receptor bound protein 10)
- ERBIN (erbb2 interacting protein)
- YWHAZ (tyrosine 3-monooxygenase/tryptophan 5-monooxygenase activation protein zeta)
- TMSB10 (thymosin beta 10)
- FBXO32 (F-box protein 32)
- ZSWIM6 (zinc finger SWIM-type containing 6)
- PLOD2 (procollagen-lysine,2-oxoglutarate 5-dioxygenase 2)
- FNDC3B (fibronectin type III domain containing 3B)
- LMO7 (LIM domain 7)
- SEC31A (SEC31 homolog A, COPII component)
- TRIO (trio Rho guanine nucleotide exchange factor)
- GBE1 (1,4-alpha-glucan branching enzyme 1)
- P4HA1 (prolyl 4-hydroxylase subunit alpha 1)
- SMURF1 (SMAD specific E3 ubiquitin protein ligase 1)
- WSB1 (WD repeat and SOCS box containing 1)
- TPM4 (tropomyosin 4)
- IFI16 (interferon gamma inducible protein 16)
- PTK2 (protein tyrosine kinase 2)
- CD2AP (CD2 associated protein)
- CANX (calnexin)
- TMSB4X (thymosin beta 4 X-linked)
- AHNAK (AHNAK nucleoprotein)
- IFI27 (interferon alpha inducible protein 27)
- RALGPS2 (Ral GEF with PH domain and SH3 binding motif 2)
- KMT2C (lysine methyltransferase 2C)
- UBE2H (ubiquitin conjugating enzyme E2 H)
- APLP2 (amyloid beta precursor like protein 2)
- TMEM165 (transmembrane protein 165)
- PARP14 (poly(ADP-ribose) polymerase family member 14)
- RCOR1 (REST corepressor 1)
- RPL35A (ribosomal protein L35a)
- MYO6 (myosin VI)
- GFPT1 (glutamine--fructose-6-phosphate transaminase 1)
- CEP350 (centrosomal protein 350)
- NIPBL (NIPBL cohesin loading factor)
- ITCH (itchy E3 ubiquitin protein ligase)
- MBOAT2 (membrane bound glycerophospholipid O-acyltransferase 2)
- MYO1E (myosin IE)
- AP3B1 (adaptor related protein complex 3 subunit beta 1)
- LDHA (lactate dehydrogenase A)
- NAV2 (neuron navigator 2)
- BBX (BBX high mobility group box domain containing)
- DTNA (dystrobrevin alpha)
- MDM2 (MDM2 proto-oncogene)
- NF1 (neurofibromin 1)
- TTC3 (tetratricopeptide repeat domain 3)
- RNF213 (ring finger protein 213)
- VCL (vinculin)
- DDX60 (DExD/H-box helicase 60)
- UBR5 (ubiquitin protein ligase E3 component n-recognin 5)
- F3 (coagulation factor III, tissue factor)
- SOX4 (SRY-box transcription factor 4)
- GPRC5A (G protein-coupled receptor class C group 5 member A)
- TANC2 (tetratricopeptide repeat, ankyrin repeat and coiled-coil containing 2)
- HLA-B (major histocompatibility complex, class I, B)
- RAI14 (retinoic acid induced 14)
- HNRNPU (heterogeneous nuclear ribonucleoprotein U)
- FLNB (filamin B)
- MX1 (MX dynamin like GTPase 1)
- FNIP1 (folliculin interacting protein 1)
- MICAL3 (microtubule associated monooxygenase, calponin and LIM domain containing 3)
- PDLIM5 (PDZ and LIM domain 5)
- P4HB (prolyl 4-hydroxylase subunit beta)
- STRN3 (striatin 3)
- ARF4 (ARF GTPase 4)
- ARHGEF3 (Rho guanine nucleotide exchange factor 3)
- RAB7A (RAB7A, member RAS oncogene family)
- ANXA2 (annexin A2)
- ARHGAP5 (Rho GTPase activating protein 5)
- PKM (pyruvate kinase M1/2)
- PJA2 (praja ring finger ubiquitin ligase 2)
- CALU (calumenin)
- ABCA1 (ATP binding cassette subfamily A member 1)
- KDM2A (lysine demethylase 2A)
- DYNC1H1 (dynein cytoplasmic 1 heavy chain 1)
- AGAP1 (ArfGAP with GTPase domain, ankyrin repeat and PH domain 1)
- SERPINB1 (serpin family B member 1)
- BASP1 (brain abundant membrane attached signal protein 1)
- ABL2 (ABL proto-oncogene 2, non-receptor tyrosine kinase)
- ARID4B (AT-rich interaction domain 4B)
- CTBP2 (C-terminal binding protein 2)
- EIF2AK2 (eukaryotic translation initiation factor 2 alpha kinase 2)
- RAB1A (RAB1A, member RAS oncogene family)
- AFF1 (ALF transcription elongation factor 1)
- BLZF1 (basic leucine zipper nuclear factor 1)
- GOLGB1 (golgin B1)
- COPB2 (coat protein complex I subunit beta 2)
